# CPC009 VCAP 24H-wortmannin-10.0

Organism: Homo sapiens
Source: Enrichr library LINCS L1000 Chem Pert
Set type: genes differentially expressed after treatment with a drug or compound
Resource: https://clue.io/

Up-regulated or higher (13):
- ASPN (asporin)
- ATP8A1 (ATPase phospholipid transporting 8A1)
- BCLAF1 (BCL2 associated transcription factor 1)
- COL19A1 (collagen type XIX alpha 1 chain)
- FAM234B (family with sequence similarity 234 member B)
- GAPDH (glyceraldehyde-3-phosphate dehydrogenase)
- IFNA2 (interferon alpha 2)
- IGFBP1 (insulin like growth factor binding protein 1)
- IL16 (interleukin 16)
- NPRL3 (NPR3 like, GATOR1 complex subunit)
- RBM6 (RNA binding motif protein 6)
- SHTN1 (shootin 1)
- TOR1AIP1 (torsin 1A interacting protein 1)

Down-regulated or lower (51):
ACOX1, ADAM5, ADRB2, AHCYL2, AMD1, ANKRD36BP2, ARRB2, ATP2B2, ATP6V1D, BAD, BSPRY, BTN3A1, CALU, CD84, CD86, CDC16, CDC27, CES3, CIAO3, CNOT4, COCH, DDX27, DEGS1, DUSP3, EED,
EML3, GABRG2, GFI1B, GRK3, GUCY1A2, HFE, IGHM, IL1B, LSR, LYRM1, NALF2, OPLAH, OXCT1, POU3F2, PSME2, RAI14, RBM15B, RECK, SATB1, SEC22B, SMYD3, STAT5B, TGFBR2, TIMM17B, TMCO1,
ZC2HC1C
